Gene set: autistic disorder DOID-12849 human GSE6575 sample 1043
Species: Homo sapiens
Database: Enrichr library Disease Perturbations from GEO
Study: GSE6575
Set type: genes differentially expressed in disease samples or models against controls
Resource: http://www.ncbi.nlm.nih.gov/geo/

Up-regulated or higher (517):
A2M-AS1 AAMP AATF ABCB1 ABCF1 ABHD15 ABI3 ABLIM3 ACOT7 ACTN4 ADA2 ADAT1 ADGRG1 AGBL5 AKR1C3 ALDH2 ALDH9A1 ALDOAP2 ALOX12 ANKHD1 ANXA2 ANXA2P2 ANXA3 ANXA5 ANXA6
AP1B1 AP2M1 APBB1IP APOBEC3C APOBEC3F APOL3 AQP10 ARF3 ARHGAP17 ARHGDIA ARHGEF19 ARID1A ARK2C ARRB1 ASAP1-IT1 ATP2A3 ATP6AP1 ATP6V0D1 B4GALT5 BABAM2 BAG1 BASP1 BCKDHA BEND3 BHLHE40
BMS1 BRI3BP C14ORF181 C17orf58 C19orf33 C1ORF134 C1orf198 C1QA C8orf44 CALR CAPG CAPN15 CAPNS1 CARM1 CARNS1 CBFA2T3 CCDC92 CCL4 CCND2 CCR6 CD151 CD160 CD19 CD1C CD1D
CDC20 CDKN1C CENPB CES1 CHST12 CHST2 CHST7 CHTF8 CIC CKAP5 CLIC3 CLIP2 CLPTM1 CLSTN3 CLU CMTM5 COG7 COL18A1 CORO1C CPED1 CPNE2 CPNE5 CSK CST7 CTSA
CTSW CTSZ CTTN CX3CR1 CXCR3 CXCR6 CXXC5 CYB5R3 CYFIP1 DAB2 DAP DAXX DCPS DDIT4 DDX41 DENND1A DHRS13 DHRS3 DNAJB6 DPAGT1 DPF2 DUSP2 DYSF EFNA3 EHD3
EIF2B2 EIF2B3 EIF4A3 EIF5A ELMO1 ELOF1 ELP4 ENDOD1 EOMES EPR1 ERAP2 ESAM ESX1 F13A1 F5 FAM193A FAM30A FAM50A FBXL19 FCER1G FCER2 FCGR2C FCGR3A FCRLB FGFBP2
FLNA FN3KRP FTO FTSJ3 G6PD GANAB GAS2L1 GBA1LP GBF1 GBGT1 GFOD1 GLB1 GNA15 GNAI2 GNG11 GNG2 GNGT2 GNLY GNPDA1 GOT1 GPBAR1 GRN GSAP GSEC GTSF1
GYG1 GZMA GZMB GZMK H1-0 HCAR3 HECTD3 HEXIM2 HIP1 HK1 HLA-DQA1 HLA-DRB3 HLA-DRB4 HMCES HMOX1 HNRNPL HNRNPUL2-BSCL2 HSPA1A HSPA1B HYOU1 IDH3G IGF2R IGHD IGHG2 IGHG3
IGHM IGHV1-69 IGHV3-23 IGHV4-31 IGHV4-59 IGKV3D-15 IGKV4-1 IGL IGLV3-19 IL18RAP IL2RB IL2RG ILK INPP1 IP6K1 ITGA2B ITGAL ITGB2 ITGB3 JAZF1 JUP KANSL1-AS1 KAT7 KCNG1 KCNS1
KCTD10 KCTD21 KIAA0930 KIR2DL1 KIR2DL2 KIR2DL3 KIR2DL4 KIR2DL5A KIR2DS1 KIR2DS2 KIR2DS3 KIR2DS5 KIR3DL1 KIR3DL2 KIR3DL3 KIR3DS1 KLRB1 KLRD1 KLRF1 KLRG1 KRT1 LAIR2 LARP1 LAX1 LCN6
LENG8 LGR6 LIG1 LINC00597 LINC00636 LINC01410 LLGL2 LOC100128751 LOC100129447 LOC100130872 LOC100131043 LOC100132939 LOC100133583 LOC100133862 LOC100190986 LOC100233156 LOC100287927 LOC100505650 LOC100505656 LOC100505918 LOC100506395 LOC100506470 LOC100653233 LOC101928618 LOC339988
LOC646014 LOC648987 LRG1 LSP1 LY6G5B MACF1 MAD2L2 MAGED1 MAP1S MAP3K14 MAPK8IP1 MAST3 MATK MCM5 MCOLN1 MGLL MGRN1 MICAL2 MICALL1 MICU1 MIMS2 MIR181A2HG MLC1 MLEC MOK
MPND MS4A14 MSN MTURN MYH9 MYL9 MYO18A MYO1F MYOM2 NAGA NANOS3 NCKAP1L NCR3 NCSTN NDUFS2 NELFCD NEU2 NFKB1 NFYC NIBAN1 NIBAN2 NKG7 NOD2 NPIPB3 NPIPB5
NPRL3 NPTN-IT1 NRGN NRROS NUCB1 NUP93 ODAD4 ODC1 OR1E2 ORM1 OSBPL5 P4HB PAM PARP1 PAX8-AS1 PCBD1 PDGFA PDIA4 PDLIM1 PFAS PFN1 PGM1 PHACTR1 PIK3AP1 PIK3C2B
PIK3CD-AS1 PIP5K1C PKD1P1 PKM PLAGL2 PLCG2 PLEK2 PLEKHA2 PLEKHF1 PLOD3 PNPO POLR3K PPBP PPDPF PPP1R10 PPP2R1A PRAM1 PRF1 PRKAR2B PRKCSH PRPF4 PRR15L PRSS22 PRSS23 PSAP
PSMD1 PTDSS2 PTGDR PTGDS PTGS1 PTMS PTPN18 PXN PYGL PYHIN1 RAB13 RAB3D RAB9A RALY RANGAP1 RAP1GAP2 RBAKDN RETREG3 RIN1 RNF10 RNF24 ROGDI RPN2 RPUSD2 RRP7A
RUFY1 RUNX3 RUSC1 RXRA S100A12 SAP130 SCAF1 SCN10A SCRN1 SEC14L1 SEC16A SELP SEMA4B SF3A2 SH2D1B SH2D2A SH3BGRL2 SIDT2 SIGLEC9 SIRAL2 SLAMF6 SLAMF7 SLC15A3 SLC27A4 SLC38A5
SLC39A7 SLC43A3 SLC7A5 SLC7A7 SMAGP SMARCD1 SMIM24 SMOX SNAP29 SND1 SNHG17 SPARC SPATA20 SPATC1L SPI1 SPIB SPINK4 SPON2 SPRYD3 SRP68 SRPRA SRSF6 SRXN1 SSBP3 STAT3
STAT4 STIP1 SUPT6H SUSD1 SUV39H1 SYAP1 TAF6 TANGO6 TBC1D17 TBC1D27P TBX21 TCEAL4 TESK1 TGFBR3 TIMP2 TM9SF4 TMBIM6 TMEM158 TMEM175 TMEM185B TMEM214 TMEM273 TMEM88 TNFAIP6 TNFRSF17
TOGARAM2 TPM4 TREML1 TRIM26 TRRAP TSPAN14 TSPAN33 TSPOAP1 TTC7B TTLL4 TUBB1 TUBB2A TUBB3 TWNK TYMSOS UBE2M UBE2V1 UBXN11 UCP2 USP11 USP28 USP39 VAT1 VCL VCP
VEGFB VNN1 VPREB1 VPS11 VWCE WARS1 WDR18 XCL2 YARS1 YTHDF2 YWHAB ZBTB16 ZNF185 ZNF213 ZNF385A ZRSR2 ZYX

Down-regulated or lower (83):
AHSP, ANKRD22, APOBEC3B, BATF2, BOD1L1, C4BPA, CCR3, CD274, CFD, CHRM3-AS2, CHURC1, CKMT2-AS1, CLC, CLUHP3, CMPK2, CXCL10, DCPH1, DDX17, DEFA3, ENO1-AS1, EPSTI1, ERV3-2, FLJ12120, GRAPL, H2AC25,
H2AC7, H2BC4, HBQ1, HBZ, HCG27, HTATSF1P2, IDO1, IFI27, IFI44, IFI44L, IFIT1, IFIT2, IFIT3, ISG15, ITGB3BP, KLF1, LAMP3, LINC00528, LOC100127972, LOC100134445, LOC100286895, LOC100294341, LOC100506979, LOC100507110, LOC100510649,
LOC100510678, LOC102606465, LOC153577, LOC729839, MRPL22, NKX3-1, OAS1, OLIG1, ORM2, P2RY14, PF4V1, PI3, PRSS33, RSAD2, RTP4, S100P, SERPING1, SHISA4, SIGLEC1, SLPI, SPNS3, TMEM176A, TMEM263, TRAT1, TSIX,
UBBP2, USP44, UTS2, XAF1, XK, ZFAND1, ZNF514, ZNHIT3
